Organism: Mus musculus
Source: Enrichr library HDSigDB Mouse 2021
Set type: gene signatures collected for Huntington's disease research
Resource: https://www.hdinhd.org/

Genes (571):
Paqr6 Yy1 Colgalt2 Tspan8 Riok3 Rtf2 Fryl Atp10b Kif1c Cse1l Plekhg3 Amotl2 Lss Ocrl Kif5b Tmem87a Dhcr24 Arhgef10 Folh1 Whrn Golga7 Tspoap1 Adipor2 Lrp2 Cyth1
Apod Nde1 Mylk Cpox Pcsk6 Frmd4b Ptgds Zdhhc11 Aopep Slc35d2 Paip2b Cers2 Fcho1 Ltn1 Wsb1 Pld1 Ggct Plp1 Tram1 Fez1 Adarb2 Crtc3 Upf1 Slc31a2 Upf3a
Selenop Ksr1 Lgi1 Grem1 Trmt13 Cetn3 Phactr4 Ddr1 Prrg1 Eml3 Arhgap1 Myrf Hipk2 Pla2g4c Fa2h Lrrc8d Cdkn2c Tjp1 Tle4 Sgcb Ccdc88a Vamp3 Ywhah Npc1 Phlda3
Eri2 Meis1 Aplp1 Clic4 Tfeb Map4k5 Tjap1 Fntb Agk Marchf8 Lgals3bp Prkcz Gria2 Dnah17 Actl6a Faim Acsl1 Arid4b Ldlrap1 Spock3 Olig2 Cyb5r2 Map7 Snx1 Cpq
Kcnj10 Gal3st1 Arap1 Psrc1 Syt17 Tmbim1 Mfap3l Cdh19 Mtss1 Cdk18 Ermp1 Lamp2 Spacdr Garre1 Dzip1 Rhobtb1 Cdk19 Iqgap1 Limch1 St18 H2aj Sort1 Cd55 Cdkn1c Scarb1
Ifngr1 Raly Ivns1abp Grm3 Lpar1 Atg14 Map4 Vps54 Dcaf6 Rnh1 Kmt5b Gtf2b P2rx7 Padi2 Col9a3 Chst3 Rnf144a Gclc Rnmt Tial1 Tmem258 Sema4c Ampd3 Ptprk Usp16
Dync1li2 Sgk3 Creb3l2 Clasp2 Ddx39a Enpp2 Dennd5a Polr2g Tmem260 Ptma Rassf2 Ccp110 Pogk S100pbp Wdr83os Rnf125 Chd7 Gca Rnf130 Ninj2 Rnf13 Cdr2l Zc3h13 Pak3 Edil3
Map4k4 Elovl5 Slc35a5 Cnp Mpp2 Hnrnph3 Col4a5 Cd22 Tug1 Lrrc1 Sptlc2 Man2a1 Rapgef5 Litaf Pkp4 Prkcsh Dnm2 Zc3h11a Itgb1 Ciao2b Tmem165 Coro1b Osbpl9 Capn3 Tns1
Tmem144 Chd1l Brd3 Dapk1 Slit2 Vezf1 Sox10 Snx6 Gpr37 Pls3 Jpt2 Il1rapl1 Anp32b Tmem63a Slc11a2 Slc48a1 Hsd17b3 Sema4d Gab1 Rogdi Phc2 Slit1 Sar1b Aatk Ndufs7
Vkorc1 Mcm5 Lipa Gsn Hspa2 Mtus1 Mybl1 Alcam Gab2 Pip4k2a Cpm Tppp3 Cers6 Ptbp1 Scin Ankrd40 Gpm6b Plekha5 Lmbrd1 Ptprf Cldnd1 Stk3 Hapln2 Cbr1 Ccne2
Rab33a Sec14l5 Aspa Rrbp1 Tax1bp3 Plaat3 Tspan7 Sirt2 Fam171a1 Anapc5 Mcm7 Brinp1 Aass Lactb2 Mal Map6d1 Atg3 Tmc6 Klhl21 Tmcc2 Itga2 Gpsm2 Pacc1 Scamp4 Mylip
Usp47 Zfyve16 Pir Tspan15 Larp6 Cbfb Lpgat1 Foxn2 Shank2 Erbb3 Hsd17b4 Csrp1 Hpf1 Phf2 Pde8a Mbp Papss1 Wipf1 Apip Dipk1a Gm2a Galnt6 Phldb1 Dnm3 Pacs2
Htatip2 Cryab Bin1 Ifit2 Arhgap22 Sh3bp4 Hoxd1 Septin4 Plpp2 Cyp27a1 Ptk2 Ift88 Tbcb Dpyd Dpysl2 Rapgef3 Dock10 Gabrb1 Vdac3 Sun2 Dohh Sidt2 Sall1 Plpp1 Elovl1
Syne3 Mtrr Dicer1 Fbxo7 Slc38a2 Fth1 Ppm1d Klhl29 Thbs2 Cd9 Ttll7 Sf3b1 Pura Prkci Kif3c Angptl2 Mtdh Fbxl7 Ncbp3 Sema6a Jade3 Sptlc3 Rdx Slc25a13 Abl1
Dhcr7 Inpp1 Dnajb2 Lbr Hadha Krcc1 Dad1 Abhd6 Mis12 S100b Bcas1 Ap3s1 Amd1 Slf2 Sos2 Mvb12b Smarca5 Evi2a Mpst Tbc1d12 Washc5 Nkx2-2 Neo1 Mon2 Retreg1
Lamp1 Sema3b Arap2 Stk39 Bace1 Myot Fut8 Nacad Abca2 Efcab14 Satb2 Jup Ago2 Ssna1 Emc2 Myo9b Pias1 Secisbp2l Gnai1 Agpat4 Synj2 Kcnj2 Gltp Tpd52l2 Zkscan1
Fzd5 Mobp Hmgxb4 Syngr2 Slitrk3 Tgfa Uxt Spp1 Crybg3 Ints13 Mtmr2 Slc12a2 Best1 Ttf1 Psen1 Man2a2 Qdpr Mrpl48 Myo6 Jam3 Nol4 Prr5l Rnase1 Rasgrp3 Ctnna1
Cln8 Cldn11 Dlg1 Cep85 Mospd2 Nfasc Lancl1 Raf1 Prkcq Nasp Clcn3 Plod3 Efs Rhoa Prdx1 Parp4 Cntn2 Epn2 Clmn C1galt1 Gdi2 Zcchc24 Heg1 Tesk2 Plekhb1
Rhog Cdc42ep1 Dync1i2 Piezo2 Nek3 Fnbp1 Ptp4a2 Sltm Gas1 Pcbp4 Kdsr Fgfr2 Plcl1 Abhd17b Fis1 Micall1 Cobl Col9a2 Ncam1 Mag Lgr5 Celf2 Phgdh Endod1 Sgk1
Lipe Oaz1 Efna1 Tcfl5 Cacnb2 Plxnb1 Paqr4 Septin10 Shtn1 Osbpl1a Plxnd1 Mog Mob3b Myof Daam2 Plxnb3 Eef1d Meg3 Prmt3 Fnta Fam13c Gprc5b Gjb1 Enpp4 Klk6
Pms2 Comt Msh6 Cdh4 Sgce Prune2 Chd5 Tyms Mkln1 Dgkb Pmp22 Ahr Kif13b Scarb2 Myo1d Stambp Ndrg1 Hip1 Grhpr Cndp2 Taldo1 Septin8 Tmem59 Rbpj Vrk2
Chmp3 Phlpp1 Marcksl1 Dst Efhd1 Dazap2 Fzd8 Tgfb3 Lhpp Pllp Ist1 Galnt7 Tubb3 Mid1ip1 Dysf Ipo13 Wscd1 Smc1a Sh3tc2 Shb Pik3c2b Fgf1 Omg Slco3a1 Ptprd
Galc Arhgef9 Map7d1 Trank1 Spata6 Ldlrad4 Dock1 Rnf141 Creb5 Tcf12 Ell2 Prr7 Rai14 Cavin1 Pccb Tmem41b Pde8b Hps5 Wnk1 Pcdh9 Ldb3

Set: Oligodendrocyte Gene Module From Human Brain PMID20616000
Study: PMID:20616000
